Organism: Homo sapiens
Source: Enrichr library LINCS L1000 Chem Pert Consensus Sigs
Set type: genes differentially expressed after treatment with a drug or compound
Resource: https://maayanlab.cloud/sigcom-lincs/#/Download

Up-regulated or higher (247):
DSG3, CKAP4, BBOX1, FBXL5, LGALS1, KDM5D, TOR1A, HMGB2, TSLIG3A, UGCG, ALDOB, SLC37A4, AHNAK, HOXB7, COPS7A, PLCL2, ACSM3, KRT19, RTN4, PLXNA2, PXMP2, TSPAN12, ABHD10, FCER1G, CEACAM8,
ESRP1, OBSL1, ZNF22, ANGPT2, CALD1, PTPN3, KRT23, ALOX5AP, CA4, PLBD1, CXCL8, EFHD1, ESM1, COL10A1, ESRP2, AK1, SULF1, PPP1R3C, FBP1, TAGLN, ZYX, MGLL, ERG, HEBP2, DKK1,
TCF21, FEZ1, ANXA3, HOXC6, NOX4, STK10, STC1, GATA6, CYP2J2, PCK1, PIEZO1, XPNPEP1, CD44, COX7A1, TPPP3, CALR, FXYD3, CRISP3, CLC, RBP1, PLAT, APBB2, VPS28, TMED9, FGFR3,
MYRF, GNPTAB, PPP2R5E, RAP1GAP2, DRAM1, VNN1, HBB, PLAU, XYLT1, TNFAIP6, ADM, GNAQ, TCN1, PHLDA1, RRS1, NFATC3, PIP5K1B, PROM1, MAP3K5, INAVA, RAB25, FRZB, TACSTD2, CDC20, GLIPR1,
F2RL1, S100P, EFEMP1, CCNB2, FAM3C, CEACAM6, ADI1, IGFBP2, BID, TNFRSF21, FBLN5, NCALD, ACAT1, CLDN4, TEK, GALNT3, EHF, ELANE, FAP, RCAN1, THY1, SPINT1, CREB3L2, PRTN3, GAS6,
FABP4, SLC38A2, ADAMTS1, TNFRSF11B, CDCA4, ASAP2, DESI2, S100A9, SLC1A1, POSTN, DLC1, EIF1AY, SIRPA, PPOX, GATM, RNASE2, TYROBP, S100A8, ACAA1, ARG1, HSD11B2, SLC4A4, LSM3, PID1, CASP10,
TRIM14, HOXB6, LXN, CREBZF, PODXL, LIMA1, MFAP5, MYBL1, S100A12, ATP1B3, PDLIM2, CCL2, SERPINB2, REXO2, SFRP1, KRT7, TP53I3, CALCRL, PI3, FXYD6, PALLD, PXDN, RBPJ, TSPAN1, ZNF83,
MPO, FCGR3B, DEFA4, SORBS3, BACE1, MAP7, HLA-DRB1, ICAM1, LPCAT4, LY75, RARRES1, PLLP, GYG1, UBE2G2, GABRP, JAG1, ENG, MARCO, ACOT9, C2CD2, ELF5, CSF2RB, POMZP3, CLIC3, GALC,
ITGA4, HBD, VDAC1, KANK1, KAZN, ATRAID, CLEC11A, CASP2, FRY, FCHO1, MRPS2, CAPN2, EPCAM, FOLR1, GOLT1B, PARP12, FABP5, TFRC, CA2, FBN1, ACKR3, GSTK1, DDX3Y, NT5E, DCTD,
FCN1, LMO2, ANPEP, CPB1, PDGFRA, RPS4Y1, NUPR1, CLTB, SH3YL1, ATP10D, EXT1, MSX1, MAGEB2, INHBA, GALNT12, CYCS, IRF6, MGAM, CXCL12, GSE1, B3GALNT1, ABCG1

Down-regulated or lower (247):
A2M, ABCC3, AGT, AHR, AKR1C1, AKR1C2, AKR1C3, ALDH1A3, ALDH3A2, ALOX15B, APOC1, APOD, ARMCX3, ARPP19, ATP1A2, ATP6V0E2, BACH2, BBX, BET1, BIN1, BPIFA1, BZW2, C2CD5, CALCA, CCDC86,
CCL19, CCN3, CD27, CD52, CD79B, CDC25B, CEMIP, CERS6, CFB, CHI3L2, CHMP4A, CHP1, CIDEC, CITED1, CKB, COCH, COL14A1, COL6A3, COL9A3, CREBL2, CROT, CTSK, CX3CR1, CXCL13, CXCL14,
CXCL9, CYP1B1, DACH1, DAPK1, DDIT4, DNAJC12, DUSP6, EGR2, EGR3, ELOVL5, ENAH, ENPP1, EPHB2, EYA1, FABP7, FASN, FCMR, FGA, FGB, FGG, FGL1, FKBP5, FNBP1L, FOS, FOXO1,
FUCA1, FUT8, G6PD, GBP2, GJA1, GMPR, GNAI1, GNAL, GNAS, GNG11, GOLPH3, GPC4, GPM6B, GPX2, GSPT2, GSR, GSTA4, GTF2IRD1, HELLS, HGD, HMG20B, HMGCS1, HPGD, HSD17B7, IGF1,
IGHMBP2, IGSF1, IKZF1, IL16, IL6ST, IL7R, INTS6, INTS9, IRF7, IRS2, ISG20, ITGA3, ITGAV, KDM5A, KIAA0753, KIF5C, KMT5B, KRT14, KRT17, LAMC1, LCK, LEF1, LGALS3BP, LMO3, LPAR1,
LPL, LRP4, LTB, MAFB, MARCKSL1, MATN2, MCAM, MET, MFHAS1, MKNK1, MLLT3, MMD, MME, MS4A1, MSMB, MSMO1, MTF2, MTUS1, NAT1, NAV2, NBEA, NCK2, NDFIP1, NEBL, NEDD9,
NEFH, NFAT5, NGFR, NKX3-1, NPY, NRCAM, OPHN1, PAGE4, PC, PCDH9, PCOLCE, PCP4, PEG10, PFKFB3, PIEZO2, PIN1, PIP, PJA1, PLAAT3, PLAG1, PLP1, PLS3, PPP1R16B, PRKCA, PRR36,
PSD3, PSMB4, PSMD4, PTGDS, PTN, PYCR1, PYGB, RAP1A, RAP2A, RBP4, RELN, RGL1, RGS13, RGS20, RUBCNL, S100A2, S100B, SARAF, SC5D, SCD, SCG2, SCG5, SCN3A, SELENOP, SEMA6A,
SERINC5, SERPINF1, SERPINI1, SH3TC1, SHTN1, SLC22A3, SLC7A11, SMCO4, SNX7, SORBS1, SPINK1, SPRED2, SPRY1, SRD5A1, SREBF1, SSR4, ST3GAL5, STK39, SYBU, TBC1D16, TCEAL2, TCF7, TENM3, TF, TFPI,
THBS4, TM4SF4, TMEM106B, TNC, TNFRSF10B, TNIK, TNKS, TOB2, TOX, TPD52, TSC22D1, TUBB2A, TUBB2B, TWIST1, TXNDC9, TYR, TYRP1, UCHL1, UGDH, USP6NL, ZFP36L1, ZNF423

Gene list: MRS-1334
